Human Htt-interacting Proteins Identified By Pull Down Assay PMID17500595
Homo sapiens, Enrichr library HDSigDB Human 2021

Study: PMID:17500595
Set type: gene signatures collected for Huntington's disease research
Resource: https://www.hdinhd.org/

Genes (85):
GNAZ, COX6C, BCAP31, HNRNPCL2, SYT2, NPTN, ALDOC, ENO1, EPB41L1, ACADL, CHCHD2P9, CYC1, DPYSL2, AMPD1, SEPTIN7, EEF1D, MT-CO2, CCT8, PLP1, CNP, STIP1, THY1, VDAC1, BASP1, COX5A,
LSAMP, FBN2, NDUFA9, HNRNPC, NDUFA13, DYNC1H1, NDUFB9, COX6A1, ASPH, CA4, NDUFB10, SLC6A1, DIRAS2, STX1B, UQCRHL, CCT6A, UQCRH, NDUFS5, MDH1, PHB2, UQCRC2, COX6B1, HNRNPCL4, SNAP25, GFAP,
CNTN1, CHCHD2, NEGR1, YWHAG, SIRPA, MT-CO3, SRP9, NDUFS3, LDHB, STX1A, NTM, NDUFV1, RAC1, GPM6A, GNB1, CD59, SYP, COX5B, DDB1, GNAO1, GNB2, PRNP, STXBP1, VDAC3, VDAC2,
LANCL1, NDUFS1, CMC1, HNRNPCL1, EPB41, CLTC, OPCML, UQCRC1, TPP1, HSD17B10
